BRD-A10523515_GSK-429286A_HA1E_24_h_1.11_um
Homo sapiens, Harmonizome dataset LINCS L1000 CMAP Signatures of Differentially Expressed Genes for Small Molecules

Set type: small molecule perturbation
Association: gene-small molecule associations by differential expression of gene following small molecule perturbation
Measurement: gene expression by L1000 assay

Increased expression (35):
ALDH1A3, LEPR, GRWD1, TCAF1, EFEMP1, SPINK2, TCTA, TRAPPC6A, BCL6, LY6E, SERPINF1, AVPI1, AKR1B1, COLEC12, ETV5, SRSF6, SFRP1, ITGAM, ENPP2, NRIP1, 1060P11.3, RPS4Y1, RARRES1, IGFBP6, IFI6,
IGFBP5, ID2, SEL1L3, CAMK2N1, PENK, KCNJ2, TIAM1, CTSH, LGALS3, MAP4K4

Decreased expression (50):
EGF, ISOC1, ALB, FDFT1, KRT20, SERPINE1, PSAT1, PODXL, CYCS, IGHM, UGT2B28, DHCR24, FILIP1L, GGH, MMP10, SQLE, CST1, SPINK1, TACSTD2, SCD, TXNDC9, MSMO1, AK4, CD58, IGL,
ACSL3, SULF1, NEDD9, PNP, ARHGDIB, THBS2, HMGCS1, DHCR7, MYB, ANK2, IGHD, KNG1, HMGCR, COL11A1, ALDOB, IER3, MAL, MAGEA3, CCL2, MYL9, DEPTOR, FABP1, CRIP2, AQP1, TNIP1
